Set: 6hr flutamide
Species: Rattus norvegicus
Database: Enrichr library TG GATES 2020
Set type: genes differentially expressed in rat or human cells and tissues after a compound
Resource: https://toxico.nibiohn.go.jp/english/

Genes (386):
Abhd13, Abhd15, Abhd5, Ablim3, Acer2, Acly, Acp2, Adamts7, Adcy6, Adcyap1r1, Adipor2, Adra1b, Aebp2, Ago1, Ahctf1, Ahcy, Aimp2, Akap8l, Akr1c12, Aldh3a1, ALDR5, Ammecr1l, Ankrd33b, Ankrd46, Anks4b,
Apex1, Por, Arhgap26, Arhgap42, Arhgap6, Arid1b, Arl4a, Asap2, Asl, Atp1b1, Atrn, B4galnt1, Bcl2l11, Birc2, Bmp2k, Bop1, Bpnt1, Btg2, Bud23, C11h21orf91, C13h1orf115, C5h1orf50, Carhsp1, Ccnd1, Ccnd2,
Cd200r1l, Cdc37l1, Ceacam1, Cebpz, Cep70, Cfap20, Cflar, Cgn, Chac2, Chchd7, Ciapin1, Cirbp, Cks1b, Cldn25, Cmtm6, Cnot6l, Coa7, Cobl, Coq10a, Ctdsp2, Ctps1, Ctsl, Cxcl12, Cyfip2, Cyp1a1,
Cyp1a2, Cyp26a1, Daam1, Dcaf13, Ddx21, Dedd, Dhcr7, Dhdds, Dipk1c, Dipk2a, Dnaaf9, Dnajb2, Dusp6, Edem1, Eef1akmt2, Eef1e1, Egr1, Eif1a, Eif4ebp3, Elapor1, Ell2, Eml4, Enc1, Epb41, Epb41l5,
Erlin2, Evc, Evi5, Exoc3, Fads1, Fam20c, Fasn, Faxdc2, Fbxo5, Fdft1, Fdps, Fkbp5, Flad1, Fmo2, Fmo3, Fmo5, Fnip2, Foxa2, Fzr1, Gab1, Gart, Gck, Gemin6, Glrx, Glyctk,
Gmps, Got1, Gpam, Gpr146, Gpr155, Gprc5c, Gpsm2, Greb1l, Grem2, Gsap, Gtpbp4, Gucy1b2, H6pd, Hagh, Hars1, Hectd1, Hes1, Hmgcs1, Hnrnpm, Hopx, Hspa13, Hykk, Id2, Id4, Idi1,
Ift25, Igf2bp3, Igfbp2, Igip, Il1r1, Il6r, Inhba, Ints6, Irf6, Irf9, Itga6, Kank2, Kansl1, Kcnj8, Khnyn, Klf12, Klf15, Klhdc7a, Klhl25, Klhl7, Kmt2e, Krt79, Kyat1, Lasp1, Ldlr,
Lect2, Lgals9, Lima1, Lin7a, Lix1l, LOC102547700, LOC501038, Lpin1, Ltv1, Lyst, Mab21l3, Mafk, Magi3, Map3k20, Map3k4, Mat1a, Mef2a, Mex3b, Mgat2, Mgll, Mindy3, Mitd1, Mrps2, Msh3, Msmo1,
Mt2, Mtfmt, Mtmr7, Mtss1, Mturn, Mvd, Myo1b, Myorg, Nacc2, Ncor1, Ndufaf4, Nedd9, Nfat5, Nfib, Nfyb, Nifk, Nnmt, Noc2l, Nop2, Nqo1, Nr1h4, Nr1i2, Nr3c1, Nr5a2, Nrip1,
Nsdhl, Nsun4, Nudt4, Nufip2, Oaf, Odc1, Onecut1, Onecut2, Osgin1, Pabpc1l2a, Pafah1b2, Pak1ip1, Pald1, Pank3, Pawr, Pbx2, Pcp4l1, Pdcd4, Pde4b, Pdgfrb, Pdzrn3, Peli2, Pfkfb1, Pgpep1, Phlda3,
Phldb2, Pla2g12a, Pld1, Plekhb1, Plpbp, Plxna2, Pmm1, Poglut3, Pold4, Polg2, Ppargc1a, Ppcs, Ppfibp2, Ppif, Ppp1r3b, Pptc7, Preb, Prkaa1, Prkd3, Prxl2c, Psd3, Psmd12, Ptpn3, Ptprf, R3hdm2,
Rabgap1, Rabgef1, Rapgef4, Raph1, Rassf3, Rbm47, Rbpj, Rcbtb1, Rnf141, Rnf144b, Rnf8, Rprd1a, Rrp12, Rsrp1, Rtn4rl1, Rtp4, Sdc4, Sdr39u1, Sds, Sec23b, Selenbp1, Selenos, Senp7, Sephs2, Serinc5,
Serpinb9, Sfi1, Sfxn5, Shank2, Shld2, Sigmar1, Sik3, Slc12a7, Slc13a4, Slc16a10, Slc16a6, Slc19a2, Slc25a15, Slc25a29, Slc25a32, Slc30a7, Slc39a4, Slc41a3, Slc49a4, Slc4a4, Slc9a6, Slf2, Sltm, Smad1, Smc2,
Smc6, Smlr1, Snrpb2, Spata13, Srgap2, Srsf2, Srsf4, Srxn1, Stx2, Stxbp6, Dst, Swsap1, Syne2, Tbc1d15, Tbrg4, Tet3, Timm9, Tiparp, Tmed3, Tmem135, Tmem150a, Tmem150c, Tmem50b, Tmem64, Tmem86a,
Tmpo, Tnrc6b, Tom1l2, Tomm20, Tp53i13, Tp53inp1, Trak1, Trim47, Trio, Trmt6, Tsku, Tsr1, Ttc3, Ttpal, Txnrd1, Tyk2, Uba5, Ube2g2, Ube2h, Ugt2b, Ugt2b34, Upf2, Wasf1, Wasl, Xiap,
Zcchc14, Zcchc24, Zdhhc23, Zfhx3, Zfp189, Zfp354a, Zfp36l1, Zfp697, Zfyve26, Zmat1, Znrf2
